Salicylic acid_C32
Homo sapiens, Harmonizome dataset Tahoe Therapeutics Tahoe 100M Perturbation Atlas

Salicylic acid perturbation in C32 cell line (Tahoe Therapeutics)

Set type: drug perturbation
Association: gene-drug perturbation associations by differential expression of gene following drug perturbation
Measurement: gene expression by RNA-seq

Increased expression (100):
FN1, HIVEP3, HSPA5, PDIA4, TMEM178B, IFRD1, LEF1, PPFIA4, ABTB2, UBR5, CDC73, HSP90B1, FNDC3B, SPTBN1, ZSWIM6, MACF1, SETBP1, TANC1, TLE4, UBE2H, FMNL2, COPA, DST, KHDRBS3, EXOC4,
CEMIP2, GLS2, AHNAK, ITPR2, UTRN, ACTN1, PDLIM5, HNRNPA2B1, KDM3A, PPFIBP1, PRELID2, LRMDA, INTS6, KMT2E, MYH9, PAX3, PFKFB4, IGF1R, DSCAM, CABIN1, COG5, SLC9A1, CTNNA1, SMAD3, FLNB,
APLP2, MKLN1, DOCK4, SAMD4A, SND1, ZYX, UBASH3B, EFCAB13, PLOD2, NEDD4L, WWTR1, PEAK1, ZFAND3, EXT1, VCL, BRIP1, CUL3, EZH2, FOS, DYNC1H1, AFDN, ANXA2, VGF, ZC3H11A, MCL1,
ERRFI1, DYRK1A, GALNT2, ATXN1, NEK7, UAP1, FOSB, RBFOX2, PHC2, PLEC, HIVEP2, VMP1, HELZ, PIK3R3, ACSL3, SPTAN1, NASP, APP, SMYD3, RYBP, MAML2, IGF2BP2, MSI2, BHLHE40, NRIP1

Decreased expression (100):
- GAPDH (glyceraldehyde-3-phosphate dehydrogenase)
- VIM (vimentin)
- MAGI2 (membrane associated guanylate kinase, WW and PDZ domain containing 2)
- S100A6 (S100 calcium binding protein A6)
- HLA-B (major histocompatibility complex, class I, B)
- TMSB10 (thymosin beta 10)
- SERPINE2 (serpin family E member 2)
- ACTG1 (actin gamma 1)
- ENO1 (enolase 1)
- DCT (dopachrome tautomerase)
- PRKRIP1 (PRKR interacting protein 1)
- IGFBP5 (insulin like growth factor binding protein 5)
- NUCKS1 (nuclear casein kinase and cyclin dependent kinase substrate 1)
- IFI16 (interferon gamma inducible protein 16)
- MT2A (metallothionein 2A)
- HILPDA (hypoxia inducible lipid droplet associated)
- CALD1 (caldesmon 1)
- GDF15 (growth differentiation factor 15)
- TAGLN2 (transgelin 2)
- NLGN1 (neuroligin 1)
- SCD (stearoyl-CoA desaturase)
- AKAP12 (A-kinase anchoring protein 12)
- PKM (pyruvate kinase M1/2)
- GPC6 (glypican 6)
- TNFRSF19 (TNF receptor superfamily member 19)
- POTEF (POTE ankyrin domain family member F)
- VDAC1 (voltage dependent anion channel 1)
- PLIN2 (perilipin 2)
- PTMA (prothymosin alpha)
- CD109 (CD109 molecule)
- PGK1 (phosphoglycerate kinase 1)
- SPARC (secreted protein acidic and cysteine rich)
- BACE2 (beta-secretase 2)
- MTDH (metadherin)
- CENPF (centromere protein F)
- S100A9 (S100 calcium binding protein A9)
- CTSD (cathepsin D)
- TPI1 (triosephosphate isomerase 1)
- RPS8 (ribosomal protein S8)
- TMEM158 (transmembrane protein 158)
- KTN1 (kinectin 1)
- CD74 (CD74 molecule)
- ENO2 (enolase 2)
- ARPC2 (actin related protein 2/3 complex subunit 2)
- FRMD4A (FERM domain containing 4A)
- PTTG1IP (PTTG1 interacting protein)
- TRIM2 (tripartite motif containing 2)
- RPL35A (ribosomal protein L35a)
- IFI6 (interferon alpha inducible protein 6)
- FTL (ferritin light chain)
- IMMP2L (inner mitochondrial membrane peptidase subunit 2)
- ERO1A (endoplasmic reticulum oxidoreductase 1 alpha)
- ZMYND8 (zinc finger MYND-type containing 8)
- RPLP1 (ribosomal protein lateral stalk subunit P1)
- GNAS (GNAS complex locus)
- LGALS3 (galectin 3)
- PTPN12 (protein tyrosine phosphatase non-receptor type 12)
- PITPNC1 (phosphatidylinositol transfer protein cytoplasmic 1)
- RPL37A (ribosomal protein L37a)
- PDIA3 (protein disulfide isomerase family A member 3)
- HSPB1 (heat shock protein family B (small) member 1)
- RPS19 (ribosomal protein S19)
- MDGA2 (MAM domain containing glycosylphosphatidylinositol anchor 2)
- ANKRD12 (ankyrin repeat domain 12)
- LMNA (lamin A/C)
- B2M (beta-2-microglobulin)
- MT1X (metallothionein 1X)
- TPT1 (tumor protein, translationally-controlled 1)
- CYB5R3 (cytochrome b5 reductase 3)
- DSTN (destrin, actin depolymerizing factor)
- TIMP3 (TIMP metallopeptidase inhibitor 3)
- CD63 (CD63 molecule)
- IGFBP7 (insulin like growth factor binding protein 7)
- ARPC1B (actin related protein 2/3 complex subunit 1B)
- HLA-A (major histocompatibility complex, class I, A)
- PTPRD (protein tyrosine phosphatase receptor type D)
- PLOD1 (procollagen-lysine,2-oxoglutarate 5-dioxygenase 1)
- S100A10 (S100 calcium binding protein A10)
- PFN1 (profilin 1)
- MARCKS (myristoylated alanine rich protein kinase C substrate)
- RPL34 (ribosomal protein L34)
- LGALS1 (galectin 1)
- SCFD2 (sec1 family domain containing 2)
- IFITM3 (interferon induced transmembrane protein 3)
- COL19A1 (collagen type XIX alpha 1 chain)
- MRPS6 (mitochondrial ribosomal protein S6)
- TM4SF1 (transmembrane 4 L six family member 1)
- IGFBP2 (insulin like growth factor binding protein 2)
- NPC1 (NPC intracellular cholesterol transporter 1)
- RFX7 (regulatory factor X7)
- UBXN4 (UBX domain protein 4)
- RNF24 (ring finger protein 24)
- TAX1BP1 (Tax1 binding protein 1)
- CALM1 (calmodulin 1)
- TANC2 (tetratricopeptide repeat, ankyrin repeat and coiled-coil containing 2)
- MFSD12 (major facilitator superfamily domain containing 12)
- MTHFD1L (methylenetetrahydrofolate dehydrogenase (NADP+ dependent) 1 like)
- RPLP2 (ribosomal protein lateral stalk subunit P2)
- CD59 (CD59 molecule (CD59 blood group))
- INSIG1 (insulin induced gene 1)
